# Belumosudil (mesylate)_HT-29

Organism: Homo sapiens
Source: Harmonizome dataset Tahoe Therapeutics Tahoe 100M Perturbation Atlas
Set type: drug perturbation
Association: gene-drug perturbation associations by differential expression of gene following drug perturbation
Measurement: gene expression by RNA-seq

Belumosudil (mesylate) perturbation in HT-29 cell line (Tahoe Therapeutics)

Increased expression (100):
EXT1, FOSB, RPLP1, TNFRSF21, ABTB2, LMO7, PELI1, IGF2BP2, SMAD3, HSP90AA1, EEPD1, FBXO32, ADARB1, FTL, GAPDH, HSPH1, ZSWIM6, EXPH5, TSC22D2, SGMS2, EMP1, PPP1R15A, RPL34, TLE4, RPL35A,
S100A10, MYO1E, RPS2, RND3, NCEH1, RPS4X, AFF1, RAD21, VCL, ARIH1, HMGB1, FOXO1, SIK3, RFX2, RPL21, ASAP1, RPL23, TRA2A, RPLP0, YBX1, RPS19, APLP2, NEDD4L, PNRC1, RPL4,
NEDD9, MARCHF3, CCNYL1, ATP5F1E, FOXO3, SHROOM3, ARHGAP42, CYSTM1, ASNS, HIVEP2, LGR4, ERRFI1, H1-0, FHIP1A, MYOF, RAB7A, SLMAP, DPP4, RASEF, CEMIP2, EPAS1, ANKRD12, RPL39, ATAD2, PITPNC1,
RPL12, HBP1, PPDPF, NT5DC3, ATF3, SEMA4A, PSMA7, IRS2, ERN1, EFNB2, NFKB1, DSCAM, ERO1A, ATP2B1, GNAS, HMGN2, PLK2, PCSK5, CRY1, ADM, PIK3R3, ESYT2, RPL7, INTS6, KRT20

Decreased expression (100):
TXNRD1, PLAUR, NDRG1, PABPC1, HSP90B1, ANXA2, WASF2, PATJ, SAMD12, CCSER1, CD55, ITPKC, ZBTB20, GCLC, KLF3, GFPT1, TPT1, SLC45A4, LDHA, ACTN4, MAML3, PGK1, NF1, NECTIN2, PTK2,
PDE4D, GMDS, EIF4G3, FRY, DST, DGKH, GCNT3, DIAPH2, BIRC6, MAL2, CANX, ASPH, STK24, ACACA, AGR2, JUP, ITGA6, SNTB1, NAALADL2, RNF213, ST14, MUC5AC, CTNNA1, HDLBP, PTPRK,
N4BP2L2, PARP4, TRPS1, HM13, LYZ, ACTG1, EXOC4, CYP3A5, B4GALT5, PICALM, SCD, ABCC3, CD2AP, PTPRF, ID1, TPM4, PTPN12, COPB1, NAMPT, ATXN1, CSDE1, ZMYND8, EGR1, MUC13, SND1,
TMEM123, LRBA, ESRP1, ATP1B1, RRBP1, UGT1A6, FNBP4, TMSB10, TM9SF3, PDIA3, SEC31A, EPS8, PYGB, CHD9, HECTD1, HYOU1, CAMK2D, RPS3, GOLGB1, COG5, KLF12, THOC2, HSPA5, BPTF, UGGT2
